CPC011 A549 24H-BRD-K37798499-10.0
Homo sapiens, Enrichr library LINCS L1000 Chem Pert

Set type: genes differentially expressed after treatment with a drug or compound
Resource: https://clue.io/

Up-regulated or higher (82):
ABCC3, ACTG1, AFM, ALDH8A1, ALDOB, ANKRD49, AP1M2, APLNR, APOE, ARHGAP19, ARID4B, ARL4A, ARPC2, ASB4, ASMT, BAG5, BMP7, CA3, CACTIN, CAPZA2, CCDC177, CCDC25, CCHCR1, CCR9, CD4,
CDH16, CDH6, CEP83, CHRNA2, CLDN18, CNPPD1, CREB3L1, CYP2A7, DDB2, DDIT4, DGCR6L, DNAH17, DOCK6, EDA, EDEM3, ELAVL2, ENC1, ENTPD4, EPRS1, EPS8L1, FAM163A, FBLN1, FBXO24, FGF5, FOXC2,
GDF10, GNL3L, GOLGA1, HADHA, HEBP1, HEMK1, HLF, HLTF, IL21R, INF2, ING1, KDSR, LIG3, LOXL1, MAP2K2, MTMR7, MYO1F, NOX4, NR1H2, NSUN5, OGT, P4HTM, PKP3, PRL, RAB11B,
RASGRF1, RPS6KA1, SND1-IT1, STXBP1, TATDN2, TCERG1, UBE2C

Down-regulated or lower (109):
ACOT13, ADAM5, ADGRE3, ADK, AGXT, ANKLE2, ANKRD27, ANXA5, APAF1, APEH, API5, AQP1, ARHGDIB, ARHGEF40, ARMC8, ASB1, ASNS, ASPHD1, ASTN1, ATP5MJ, ATP6V1C1, BAD, BCKDK, BNIP3, BTNL2,
C2CD2, C7, CACNA1A, CCDC91, CD47, CD7, CDC14A, CDC16, CDH18, CDKL5, CHRNA4, CLEC16A, CNTLN, COA1, COL5A1, COMT, COX7B, COX7C, CPA2, CTTN, CXCL2, DBN1, DEGS1, DNAJC6, DNAJC9,
DRAP1, EED, ELMO1, FERMT2, FGF18, FGFR2, FOLH1, FRAT2, FUBP1, FXYD3, GABRA5, GAS7, GATA1, GFI1B, GK, GORASP2, GPATCH3, GPLD1, GPX7, GUCY1A2, H2AC8, HROB, IER3IP1, IKBKE, IL17RC,
IL1B, IL27RA, IPO7, LAGE3, LILRB3, LRP10, MELK, MYL9, NARS1, NENF, NRIP3, NRP1, OXCT1, PAFAH1B3, PKLR, PLEKHH3, POLD4, PROS1, PSME2, PTGDR, PTPRC, RPA1, SATB1, STAT5B, SYNRG,
TCF21, TFDP1, TIMM17B, TOP2A, TSPAN4, XK, ZNF821, ZNF862, ZNHIT2
